# cytarabine, EC50, 5 d 6253 human GSE6930 sample 3375

Organism: Homo sapiens
Source: Enrichr library Drug Perturbations from GEO
Set type: genes differentially expressed after treatment with a drug or compound
Resource: http://www.ncbi.nlm.nih.gov/geo/

Up-regulated or higher (132):
MT2A CXCL8 RPS23 TPM1 PEA15 TUBB6 TUBA1C MMP1 RPL37 HUWE1 RPL9 RPL31 NR0B1 HSP90AA1 PKIG ATP1B3 FUCA1 HEXB RPL23A NDUFB1 CSRP1 LAMP1 ITM2A UTS2 RAB5IF
NOP53 MLLT11 RPS2 ATP1A1 LDHB TIMP1 ANXA2 CFL1 DLK1 EEF1A1 CD63 EIF3L TUBA1A MKNK2 PABPC3 ATP5F1E HDLBP SERPINE2 PHLDA2 TPT1 SDCBP LBH ACTB ACTG1 CRA
VAPA RPS29 RPL21 H2BC12 RPS15A HMGB1 FTH1P5 LY96 RPL32 CES1 MIB1 SNRPG PRNP RPS18 MSX1 SPARC TAX1BP3 RPL37A FTL TMA7 SMG1P2 RPS10 RPL39 TMSB10 RPS24
RPS21 RPS12 MYL12B RPL17 CAV1 NPY GPNMB RPLP1 DDAH1 CDH2 TNFAIP6 RPL12 CARS1 RPS17 PSAP RPS27 RPS3A UBB RPSA FTH1 TUBA1B IER3 RPS27A OLA1 RPL5
ATP1B1 RPS4X FAU RPL27 RPL34 RPS13 CHST6 YPEL5 RPS28 KRT18 CDK2AP1 RPLP0 POMP RPL38 PPIA RPL14 ARMCX6 TMSB4X GRP MEST RAB13 RPL41 ANXA1 FN1 RPS20
MMP3 NPC2 RPL24 MT1X TGFBI MYL6 NOSIP

Down-regulated or lower (468):
AARS1, ACAT1, ACAT2, ACTR10, ADAR, ADH5, ADSL, AHCY, AHSA1, AKR1A1, ALDH2, ANKMY2, ANP32B, ANP32E, APEX1, APIP, ARCN1, ARF1, ARHGEF6, ARPC3, ARPC5, ASNS, ASPM, ATF4, ATIC,
ATP5F1A, ATP5F1B, ATP5F1C, ATP5MC3, ATP5MF, ATP5PB, ATP5PD, ATP5PO, AURKA, BAG6, BANF1, BNIP3, BNIP3L, BRD7, BTBD1, BTF3, BUB1B, C19orf53, C1QBP, CACYBP, CAPNS1, CAPRIN1, CBS, CBX1, CCNB1,
CCNG1, CCNI, CCT2, CCT3, CCT4, CCT5, CCT7, CD99, CDC20, CDK1, CDK4, CDKN3, CEP55, CERS2, CHCHD2, CHMP2A, CITED2, CKAP5, CKS1B, CKS2, CLIC1, CLNS1A, CLTC, CNN3, CNOT7,
COL1A2, COX5B, COX6B1, COX7C, COX8A, CRYZ, CS, CSE1L, CSNK2B, CSTB, CYC1, DARS1, DCLRE1A, DCP2, DCTN2, DDB1, DDHD2, DDIT4, DDX1, DDX21, DDX39A, DDX39B, DDX47, DGUOK, DHX15,
DLD, DLGAP5, DUT, DYNC1H1, DYNC1I2, DYNLRB1, DYNLT1, ECI2, ECT2, EEF2, EIF1, EIF2S2, EIF3C, EIF3D, EIF3E, EIF3H, EIF3K, EIF4A1, EIF4B, EIF4EBP1, EIF4G2, EIF4H, EIF5, ELAVL1, EMG1,
ENO2, ENTREP3, ESD, ETFA, FADS1, FADS2, FAM162A, FAM171A1, FDFT1, FDX1, FXR1, GABARAPL2, GCSH, GDI2, GINS2, GLG1, GLO1, GMNN, GMPS, GNB1, GNG12, GNPAT, GPI, GPN1, GSTA4,
GSTO1, GSTP1, GTF2A2, H1-10, H3-3A, H3-3B, H4C3, HAT1, HAX1, HDAC1, HDHD5, HLTF, HMGB2, HMGN1, HMGN2, HMGN3, HNRNPA0, HNRNPA2B1, HNRNPA3, HNRNPAB, HNRNPC, HNRNPDL, HNRNPK, HNRNPR, HPRT1,
HSBP1, HSD17B4, HSP90AB1, HSPA1A, HSPA4, HSPA5, HSPA9, HSPB1, HSPE1, HYOU1, IARS1, IARS2, ID3, IDH1, IER2, IGFBP2, IL1RAP, ILF2, IMMT, IMPDH2, INTS13, IPO5, IRAK1BP1, ITGB3BP, JAK1,
JAM3, JTB, KDM1A, KLHDC2, KTN1, LAMTOR5, LDHA, LRRC59, LSM3, LSM7, LTA4H, MACROH2A2, MAGED1, MAIP1, MAPK6, MARS1, MAT2B, MATR3, MCM2, MCM6, MCM7, MCTS1, MDH2, METTL5, MIF,
MLH1, MMADHC, MMD, MORF4L1, MPHOSPH6, MRPL15, MRPL17, MRPL18, MRPL23, MRPL3, MRPL39, MRPL42, MSN, MTCH2, MXRA7, MYC, NAE1, NASP, NAT10, NCKAP1, NCOA6, NDUFA13, NDUFA9, NDUFAB1, NDUFB4,
NDUFB5, NDUFB6, NDUFC1, NDUFS1, NDUFS2, NDUFS3, NDUFV2, NHP2, NIF3L1, NIPSNAP2, NKX2-2, NME1, NME4, NOL7, NOP10, NPY1R, NRDC, NSA2, NUDT11, NUP37, NUP88, NUP93, NUTF2, ODC1, OLFML3,
P4HB, PAPSS1, PARK7, PBK, PCBP1, PCNP, PDCD10, PDCD6IP, PDHA1, PDHB, PDIA3, PDIA4, PDIA6, PEBP1, PEDS1-UBE2V1, PFKM, PFKP, PFN1, PFN2, PGD, PHB2, PHGDH, PHIP, PIR, PMPCB,
PNRC2, POLR1D, POLR2G, POLR2I, POLR3K, PPA1, PPA2, PPIB, PPP1CC, PRAME, PRC1, PRDX1, PRKCB, PRKRA, PRMT1, PRPF8, PRPS1, PSAT1, PSMA1, PSMA3, PSMA5, PSMA6, PSMB2, PSMB3, PSMB4,
PSMB6, PSMB7, PSMC1, PSMC2, PSMC3, PSMC4, PSMC6, PSMD1, PSMD10, PSMD12, PSMD14, PSMD3, PSMD4, PSMD6, PSMD7, PSMD8, PSMG2, PTBP1, PTGES3, PTTG1, PUF60, QARS, RACK1, RAN, RARS1,
RBM39, RBMX, RCN2, RDX, RHBDL2, RHOA, RNF138, ROBO1, RPA3, RPF1, RPL10A, RPL11, RPL15, RPL29, RPL3, RPL35, RPL36A, RPL4, RPL8, RPS16, RSL24D1, RTN3, RTRAF, RUBCNL, RUVBL1,
RUVBL2, SARS1, SCD, SCRN1, SDHC, SEC61B, SEC61G, SELENOT, SEM1, SERPINH1, SET, SF3A3, SF3B2, SINHCAF, SLC25A5, SLC25A6, SLC38A2, SMC4, SNRPA, SNRPB, SNRPD2, SNRPF, SNX3, SPCS1, SPCS2,
SRI, SRP9, SRSF2, SRSF3, SRSF4, SRSF9, SSBP1, SSR2, SSRP1, STOML2, STRAP, SUCLG1, SUPT16H, TAF10, TBCB, TCEA1, TCERG1, THYN1, TIMCC, TIMM8B, TKT, TMED10, TMEM123, TMSB15A, TMX2,
TOMM20, TOP2B, TPI1, TPX2, TRAP1, TRIM44, TRMT112, TRMT5, TUBB, TUFM, TXNDC5, TYMS, U2AF1, UBA1, UBA2, UBE2C, UBE2D3, UBE2E3, UBE2L3, UBE2S, UFD1, UQCR10, UQCRB, UQCRC1, UQCRC2,
UQCRFS1, UQCRQ, UTP11, VBP1, VCP, VDAC2, VPS28, VPS51, VTI1B, WDR12, XPOT, XRCC5, XRCC6, YARS1, YWHAE, YWHAQ, YWHAZ, ZNF532

Study: GSE6930
